Organism: Homo sapiens
Source: Harmonizome dataset Tahoe Therapeutics Tahoe 100M Perturbation Atlas
Set type: drug perturbation
Association: gene-drug perturbation associations by differential expression of gene following drug perturbation
Measurement: gene expression by RNA-seq

Increased expression (100):
ERO1A TXNRD1 CYP24A1 LRP1B NAMPT PDE4D FAM13A GPRC5A AKR1C1 NR3C1 FNDC3B FTL CAV1 FHIP1A CPE PHLDA1 ARRDC3 PCBP2 GAPDH SLC38A1 LANCL2 B2M RICTOR ANKRD12 TPD52
GNPDA1 LMO7 NGLY1 RNF145 REL CCNL1 KMT2E PGK1 ACSL3 TES ZBTB20 CPEB2 PM20D1 ATP2B1 RNF19A DOCK5 PTPN12 RBPJ MGAT4C ADAM9 CST3 ADAM17 LDHA LIMCH1 PKM
PDE8A PHLDB2 ARHGAP32 RAD51B PABPC1 HELZ ARID2 UBC EFNA5 RAB27B AREG UVRAG FTH1 NUCKS1 YBX3 MT1X MKI67 UBA6 LRBA RNF149 BIRC3 NDUFV2 RPLP0 UBAC2 MATR3
PRDX1 LAMA4 TMEM165 KDM6A PTEN TBK1 NPTN GPC6 ARL5B YTHDC1 PPP2R2A ID1 SYAP1 GCLC GSTP1 THOC2 MYOF BBX BRWD1 IRS2 CXCL8 ROBO1 ELF3 SLC7A11 KMT2C

Decreased expression (100):
- HSPA5 (heat shock protein family A (Hsp70) member 5)
- EGFR (epidermal growth factor receptor)
- HSP90B1 (heat shock protein 90 beta family member 1)
- LAMC2 (laminin subunit gamma 2)
- KCNMA1 (potassium calcium-activated channel subfamily M alpha 1)
- AHNAK (AHNAK nucleoprotein)
- INTS6 (integrator complex subunit 6)
- SLTM (SAFB like transcription modulator)
- THSD4 (thrombospondin type 1 domain containing 4)
- GOLGB1 (golgin B1)
- HERC4 (HECT and RLD domain containing E3 ubiquitin protein ligase 4)
- CANX (calnexin)
- CEMIP (cell migration inducing hyaluronidase 1)
- ACTG1 (actin gamma 1)
- CD55 (CD55 molecule (Cromer blood group))
- PTMA (prothymosin alpha)
- HDLBP (high density lipoprotein binding protein)
- STC1 (stanniocalcin 1)
- H1-0 (H1.0 linker histone)
- PLEC (plectin)
- EXT1 (exostosin glycosyltransferase 1)
- GM2A (ganglioside GM2 activator)
- SAMD4A (sterile alpha motif domain containing 4A)
- CDCP1 (CUB domain containing protein 1)
- HOMER1 (homer scaffold protein 1)
- ASPH (aspartate beta-hydroxylase)
- ENSA (endosulfine alpha)
- ARIH1 (ariadne RBR E3 ubiquitin protein ligase 1)
- RAB1A (RAB1A, member RAS oncogene family)
- SOD2 (superoxide dismutase 2)
- AGR2 (anterior gradient 2, protein disulphide isomerase family member)
- PITPNC1 (phosphatidylinositol transfer protein cytoplasmic 1)
- TPM4 (tropomyosin 4)
- PATJ (PATJ crumbs cell polarity complex component)
- ATG7 (autophagy related 7)
- GOLGA3 (golgin A3)
- SEMA4B (semaphorin 4B)
- SLC9D1 (solute carrier family 9 member D1)
- AKAP12 (A-kinase anchoring protein 12)
- ZSWIM6 (zinc finger SWIM-type containing 6)
- KRT18 (keratin 18)
- BACE2 (beta-secretase 2)
- MYO1E (myosin IE)
- ABLIM1 (actin binding LIM protein 1)
- CUX1 (cut like homeobox 1)
- SEC31A (SEC31 homolog A, COPII component)
- LARP1B (La ribonucleoprotein 1B)
- ARF1 (ARF GTPase 1)
- PYGL (glycogen phosphorylase L)
- HYOU1 (hypoxia up-regulated 1)
- ATF6 (activating transcription factor 6)
- LRP12 (LDL receptor related protein 12)
- EHBP1 (EH domain binding protein 1)
- GFPT1 (glutamine--fructose-6-phosphate transaminase 1)
- HSPA8 (heat shock protein family A (Hsp70) member 8)
- SRP72 (signal recognition particle 72)
- SHANK2 (SH3 and multiple ankyrin repeat domains 2)
- GLS2 (glutaminase 2)
- HM13 (histocompatibility minor 13)
- ZKSCAN1 (zinc finger with KRAB and SCAN domains 1)
- AHNAK2 (AHNAK nucleoprotein 2)
- FZR1 (fizzy and cell division cycle 20 related 1)
- STAT1 (signal transducer and activator of transcription 1)
- FUS (FUS DNA/RNA binding protein)
- ATP1B1 (ATPase Na+/K+ transporting subunit beta 1)
- PDIA5 (protein disulfide isomerase family A member 5)
- SIPA1L1 (signal induced proliferation associated 1 like 1)
- HSP90AA1 (heat shock protein 90 alpha family class A member 1)
- EIF4G3 (eukaryotic translation initiation factor 4 gamma 3)
- MORF4L2 (mortality factor 4 like 2)
- GOSR2 (golgi SNAP receptor complex member 2)
- PPFIA1 (PPFI scaffold protein A1)
- SLC9A1 (solute carrier family 9 member A1)
- ITGA2 (integrin subunit alpha 2)
- LRRFIP1 (LRR binding FLII interacting protein 1)
- SERPINB1 (serpin family B member 1)
- BTG1 (BTG anti-proliferation factor 1)
- USP53 (ubiquitin specific peptidase 53)
- ANKLE2 (ankyrin repeat and LEM domain containing 2)
- NTSR1 (neurotensin receptor 1)
- SEC24D (SEC24 homolog D, COPII component)
- SMAD3 (SMAD family member 3)
- DOCK4 (dedicator of cytokinesis 4)
- ANXA2 (annexin A2)
- GRB10 (growth factor receptor bound protein 10)
- DSG2 (desmoglein 2)
- ATXN1 (ataxin 1)
- MBOAT2 (membrane bound glycerophospholipid O-acyltransferase 2)
- SDC4 (syndecan 4)
- TPT1 (tumor protein, translationally-controlled 1)
- DOCK1 (dedicator of cytokinesis 1)
- EXOC4 (exocyst complex component 4)
- SP100 (SP100 nuclear body protein)
- HNRNPA2B1 (heterogeneous nuclear ribonucleoprotein A2/B1)
- IER3 (immediate early response 3)
- RSRP1 (arginine and serine rich protein 1)
- DNAJC3 (DnaJ heat shock protein family (Hsp40) member C3)
- ETS1 (ETS proto-oncogene 1, transcription factor)
- LPP (LIM domain containing preferred translocation partner in lipoma)
- ARCN1 (archain 1 coat protein complex I subunit delta)

Gene list: Simotinib_NCI-H1573
Simotinib perturbation in NCI-H1573 cell line (Tahoe Therapeutics)
